Organism: Homo sapiens
Source: Enrichr library LINCS L1000 Chem Pert
Set type: genes differentially expressed after treatment with a drug or compound
Resource: https://clue.io/

Up-regulated or higher (101):
- ABHD4 (abhydrolase domain containing 4, N-acyl phospholipase B)
- ACBD3 (acyl-CoA binding domain containing 3)
- ACKR3 (atypical chemokine receptor 3)
- ADGRG6 (adhesion G protein-coupled receptor G6)
- ADM (adrenomedullin)
- AKAP13 (A-kinase anchoring protein 13)
- ANKRA2 (ankyrin repeat family A member 2)
- APOD (apolipoprotein D)
- ASCC3 (activating signal cointegrator 1 complex subunit 3)
- ATF3 (activating transcription factor 3)
- AZGP1 (alpha-2-glycoprotein 1, zinc-binding)
- BHLHE40 (basic helix-loop-helix family member e40)
- BTG1 (BTG anti-proliferation factor 1)
- CCND2 (cyclin D2)
- CCNG2 (cyclin G2)
- CDH3 (cadherin 3)
- CDKN1A (cyclin dependent kinase inhibitor 1A)
- CDKN1B (cyclin dependent kinase inhibitor 1B)
- CPS1 (carbamoyl-phosphate synthase 1)
- DDB2 (damage specific DNA binding protein 2)
- DDIT3 (DNA damage inducible transcript 3)
- DUSP4 (dual specificity phosphatase 4)
- EGFR (epidermal growth factor receptor)
- ELF3 (E74 like ETS transcription factor 3)
- ENPP1 (ectonucleotide pyrophosphatase/phosphodiesterase 1)
- EPS8 (EGFR pathway substrate 8, signaling adaptor)
- ERBB2 (erb-b2 receptor tyrosine kinase 2)
- ERBB3 (erb-b2 receptor tyrosine kinase 3)
- ERBB4 (erb-b2 receptor tyrosine kinase 4)
- FBLN2 (fibulin 2)
- FLRT3 (fibronectin leucine rich transmembrane protein 3)
- FOSL1 (FOS like 1, AP-1 transcription factor subunit)
- FOXO4 (forkhead box O4)
- FXYD2 (FXYD domain containing ion transport regulator 2)
- GADD45A (growth arrest and DNA damage inducible alpha)
- GADD45B (growth arrest and DNA damage inducible beta)
- GATA3 (GATA binding protein 3)
- GCC2 (GRIP and coiled-coil domain containing 2)
- GDF15 (growth differentiation factor 15)
- H2AC6 (H2A clustered histone 6)
- H2BC4 (H2B clustered histone 4)
- HBP1 (HMG-box transcription factor 1)
- HES1 (hes family bHLH transcription factor 1)
- HMOX1 (heme oxygenase 1)
- HSD17B11 (hydroxysteroid 17-beta dehydrogenase 11)
- IER5 (immediate early response 5)
- IGFBP4 (insulin like growth factor binding protein 4)
- KDM3A (lysine demethylase 3A)
- KDM5B (lysine demethylase 5B)
- KLF10 (KLF transcription factor 10)
- KYNU (kynureninase)
- LETMD1 (LETM1 domain containing 1)
- LXN (latexin)
- MAFB (MAF bZIP transcription factor B)
- MAFF (MAF bZIP transcription factor F)
- MCL1 (MCL1 apoptosis regulator, BCL2 family member)
- MED13 (mediator complex subunit 13)
- MINDY1 (MINDY lysine 48 deubiquitinase 1)
- MMP7 (matrix metallopeptidase 7)
- N4BP2L2 (NEDD4 binding protein 2 like 2)
- NBR1 (NBR1 autophagy cargo receptor)
- NOTCH2NLA (notch 2 N-terminal like A)
- OSR2 (odd-skipped related transciption factor 2)
- PDZK1 (PDZ domain containing 1)
- PDZK1IP1 (PDZK1 interacting protein 1)
- PIP (prolactin induced protein)
- PJA2 (praja ring finger ubiquitin ligase 2)
- PLIN2 (perilipin 2)
- PLK2 (polo like kinase 2)
- PNRC1 (proline rich nuclear receptor coactivator 1)
- RAP1GAP (RAP1 GTPase activating protein)
- RIOK3 (RIO kinase 3)
- RLF (RLF zinc finger)
- RND3 (Rho family GTPase 3)
- RNMT (RNA guanine-7 methyltransferase)
- RPS27L (ribosomal protein S27 like)
- S100A8 (S100 calcium binding protein A8)
- SAT1 (spermidine/spermine N1-acetyltransferase 1)
- SELL (selectin L)
- SERINC1 (serine incorporator 1)
- SLC16A3 (solute carrier family 16 member 3)
- SLC16A6 (solute carrier family 16 member 6)
- SMAD3 (SMAD family member 3)
- SOX4 (SRY-box transcription factor 4)
- SQSTM1 (sequestosome 1)
- SRRM2 (serine/arginine repetitive matrix 2)
- STAG2 (STAG2 cohesin complex component)
- TBX3 (T-box transcription factor 3)
- TFF1 (trefoil factor 1)
- TFPI (tissue factor pathway inhibitor)
- TLE1 (TLE family member 1, transcriptional corepressor)
- TMT1A (thiol methyltransferase 1A)
- TNFRSF10B (TNF receptor superfamily member 10b)
- TRD (T cell receptor delta locus)
- TRDV3 (T cell receptor delta variable 3)
- TSC22D3 (TSC22 domain family member 3)
- TXNIP (thioredoxin interacting protein)
- UBXN7 (UBX domain protein 7)
- VCAN (versican)
- ZMAT3 (zinc finger matrin-type 3)
- ZNF91 (zinc finger protein 91)

Down-regulated or lower (82):
GINS1, IGKC, ACAT2, IFITM3, TUBG1, FABP5, ATP1B3, MCM2, DHCR7, EREG, HSPH1, COL1A2, TMEM97, CDC6, SLC2A5, LMNB1, PHGDH, MCM5, TCF4, CADM1, NOP56, ASNS, S100A10, HPRT1, HAPLN1,
RRM2, COCH, MYBL2, CKAP4, FXYD5, GALNT12, GINS2, MMP9, HOPX, POLE2, RANBP1, CDC25A, PYCR1, EBP, SLC39A4, MCM3, ACOT7, LAPTM4B, HSPA8, CDK2, COL5A2, SQLE, TIMELESS, ACLY, STMN1,
POSTN, TCL1A, NCAPD3, SCD, SDC2, TUBB, TRIP13, HSPA1A, RGS4, FAH, DNAJA1, BOP1, TFRC, DPYSL2, OAT, MCM7, BCAT1, MSMO1, SKP2, ELOVL6, MCM10, COL3A1, PPP1R3C, CDK2AP1, IGL,
TUBA1A, MCM6, TLCD3A, IGHM, DSCC1, CCNE2, FEN1

Gene list: LJP006 MCF7 24H-QL-X-138-10
